Organism: Homo sapiens
Source: Enrichr library LINCS L1000 Chem Pert
Set type: genes differentially expressed after treatment with a drug or compound
Resource: https://clue.io/

Up-regulated or higher (48):
- ADAMTS8 (ADAM metallopeptidase with thrombospondin type 1 motif 8)
- AKAP8L (A-kinase anchoring protein 8 like)
- ALDOB (aldolase, fructose-bisphosphate B)
- AMT (aminomethyltransferase)
- AMZ2 (archaelysin family metallopeptidase 2)
- ANKRD12 (ankyrin repeat domain 12)
- APEH (acylaminoacyl-peptide hydrolase)
- ATP6V1E1 (ATPase H+ transporting V1 subunit E1)
- BRCA2 (BRCA2 DNA repair associated)
- BSPRY (B-box and SPRY domain containing)
- C5 (complement C5)
- C6orf62 (chromosome 6 open reading frame 62)
- CASKIN2 (CASK interacting protein 2)
- CD81 (CD81 molecule)
- CDHR1 (cadherin related family member 1)
- CEP97 (centrosomal protein 97)
- CLN3 (CLN3 lysosomal/endosomal transmembrane protein, battenin)
- DIAPH2-AS1 (DIAPH2 antisense RNA 1)
- DICER1 (dicer 1, ribonuclease III)
- DLGAP4 (DLG associated protein 4)
- DPYSL4 (dihydropyrimidinase like 4)
- DSG2 (desmoglein 2)
- EP300 (EP300 lysine acetyltransferase)
- ERGIC3 (ERGIC and golgi 3)
- ERLIN1 (ER lipid raft associated 1)
- FBL (fibrillarin rRNA 2'-O-methyltransferase)
- HHEX (hematopoietically expressed homeobox)
- HSP90B1 (heat shock protein 90 beta family member 1)
- HSPH1 (heat shock protein family H (Hsp110) member 1)
- IGHM (immunoglobulin heavy constant mu)
- KIF5C (kinesin family member 5C)
- KLHL21 (kelch like family member 21)
- LHX1 (LIM homeobox 1)
- LOXL1 (lysyl oxidase like 1)
- NOP16 (NOP16 nucleolar protein)
- NUSAP1 (nucleolar and spindle associated protein 1)
- PHGDH (phosphoglycerate dehydrogenase)
- PMAIP1 (phorbol-12-myristate-13-acetate-induced protein 1)
- PNLIPRP2 (pancreatic lipase related protein 2 (gene/pseudogene))
- POLD4 (DNA polymerase delta 4, accessory subunit)
- PRB1 (proline rich protein BstNI subfamily 1)
- PTK2B (protein tyrosine kinase 2 beta)
- RARB (retinoic acid receptor beta)
- SH3BP5 (SH3 domain binding protein 5)
- SQOR (sulfide quinone oxidoreductase)
- SYNGR3 (synaptogyrin 3)
- TMEM258 (transmembrane protein 258)
- ZNF586 (zinc finger protein 586)

Down-regulated or lower (54):
ABCD3, ACSF2, ADH5, AKAP13, ALDOA, API5, APMAP, ARFIP1, AURKA, CALM1, CCDC30, CDC14B, CLEC1B, CLINT1, CLN3, CMPK1, COCH, COPS7B, COPS8, COX7A2, COX7B, DLGAP1, DTNA, DYNLT3, ENPP1,
EYA2, FERMT2, H2BC8, HAVCR1, HLA-DRA, HTR2C, HUS1, IL1R1, JADE2, KCNJ16, KIAA0509, KLF15, L1CAM, LAMB4, MTCL1, OPRM1, PHKB, PLEKHH3, POU3F2, PRAMEF11, SLC26A1, SMYD3, SPAG7, TEAD3, TMEM230,
TMEM97, TMT1A, YRDC, ZNHIT6

Gene list: CPC006 HCC515 6H-BRD-K52075040-44.4
